# F12

Organism: Homo sapiens
Source: Harmonizome dataset LINCS L1000 CMAP CRISPR Knockout Consensus Signatures
Set type: gene perturbation
Association: gene-gene associations by differential expression of gene A following perturbation of gene B
Measurement: gene expression by L1000 assay

coagulation factor XII (Hageman factor). This gene encodes coagulation factor XII which circulates in blood as a zymogen. This single chain zymogen is converted to a two-chain serine protease with an heavy chain (alpha-factor XIIa) and a light chain. The heavy chain contains two fibronectin-type domains, two epidermal growth factor (EGF)-like domains, a kringle domain and a proline-rich domain, whereas the light chain contains only a catalytic domain. On activation, further cleavages takes place in the heavy chain, resulting in the production of beta-factor XIIa light chain and the alpha-factor XIIa light chain becomes beta-factor XIIa heavy chain. Prekallikrein is cleaved by factor XII to form kallikrein, which then cleaves factor XII first to alpha-factor XIIa and then to beta-factor XIIa. The active factor XIIa participates in the initiation of blood coagulation, fibrinolysis, and the generation of bradykinin and angiotensin. It activates coagulation factors VII and XI. Defects in this gene do not cause any clinical symptoms and the sole effect is that whole-blood clotting time is prolonged. [provided by RefSeq, Jul 2008] (NCBI Entrez Gene Database, 2161)

Increased expression (250):
IKZF1, CHP1, MT1E, MT1X, MT1H, ADI1, XIC, MT1G, TNFSF10, MT1HL1, SLC39A14, GPX2, CXCL9, MEF2C, FCGBP, ALDH1A1, GBP2, MT2A, C1QB, ID1, STAP2, MT1F, CFH, HLA-DQA1, IL32,
LGALS4, MT1M, CCN2, C1QA, TIMM13, LGALS13, RASA4, FOXO1, LAMC2, ITK, BMP2, GZMK, PLAU, SLAMF7, AIM2, CTSS, IFRD2, PLS1, ALB, PCK1, CEACAM5, FABP1, PEBP1, CXCL13, GBP1,
CMAHP, GIMAP6, CD4, ZEB2, FXYD5, AQP1, GIMAP4, UFM1, PRKCA, FRS2, ELK3, UGT2B15, GZMA, CXCR4, RND3, ARHGEF6, CYRIA, ABCA8, GIMAP5, CTSB, RTN1, SEMA3C, CD38, MNAT1, TM4SF4,
RUNX1, CD53, GOLGA8A, RXYLT1, CXCL10, WEE1, GPR171, LAIR1, PRDX4, FYB1, CCNA2, VSIG4, SLC35D1, IMPA1, CSF2RB, PPP2CB, TICAM1, CD55, AKAP12, FBP1, FCGR2A, IL6R, CTSE, CA2, MAN1C1,
SMAD3, RELB, BCAT1, PLAUR, NUDC, EIF5B, KRT15, GALNT10, LSM5, SIGLEC1, ACTG2, RGS13, HLA-DPA1, RAPGEF2, ARL14, PCDH9, LGALS3BP, RAPGEF5, EIF6, IKBKE, NKX2-1, PTPRZ1, ELMO1, IL13RA2, CES1,
RBMS1, GRK5, XAF1, SLC18A1, SEC14L1, RNF128, AOX1, ZBED2, PPA1, DYNC1LI2, SLC12A2, SCPEP1, MYH11, LAMB3, GSDMB, SIK1, CYP2C18, ALDOB, MXRA7, HSD17B2, PER3, POU2AF1, APLNR, CDK5R1, LPAR6,
ECM2, SDC4, KIF13B, MBOAT2, CCR5, CD3G, LRRFIP1, ERAP2, CD163, UGT2B17, NLGN4X, TMBIM1, PTPRN2, SERPINA1, ADH1C, CD3E, LGR5, TNC, ATP5F1D, F3, DSG3, MDM2, AKR1C1, LTBP2, MUC13,
ESR1, OASL, CXCL11, NR1I2, SLCO2B1, IL16, OPTN, GOLGA8H, PLPP2, PLXNA1, TSPAN8, KLF4, BACH2, KCNQ1, FGFR1, VILL, TXLNA, MED1, SPRY2, ETS2, GUCY2C, DOCK9, CCR2, SLC35E3, EPS8L3,
TNFRSF10B, EPHA2, ELL2, TNFRSF25, CCNL2, IL2RG, SLAMF8, P2RY13, CCL8, ANGPTL4, CDH17, KRAS, ABHD2, TDO2, CYBB, FBL, IRAG2, FKBP5, COQ8A, ACAA1, CYP2C9, SRM, RGS5, PAPOLG, FZD6,
ALDH2, CXXC1, TXNL4A, MTUS1, FUCA1, CXCL12, PER2, AKR1B1, SLC39A8, DMD, PLOD3, PLK1, TRIP6, MAST2, ZMIZ1, C2, GCNT3, NEK3, CYB561, TSPO, ANPEP, F13A1, ADRA2A, HECA, LYZ

Decreased expression (249):
RPS4Y1, NFKBIE, PRR7, TACSTD2, MMP7, PLCB1, ABHD4, LGALS1, ZBTB18, MAP7, ALDH1A2, DEGS1, EEF1A2, MEIS1, TIMP3, RAPSN, LTF, SYT1, BEX1, RAD23B, FLNA, G6PD, PLAT, CRIP1, GUCY1A1,
LXN, CCNB2, LAMP3, STC2, FOXC1, SCGB1D2, PDZK1IP1, DSP, EIF1AY, CARMIL1, GPC3, NXN, NRGN, CD99, PLIN2, CPB1, S100A4, AHSP, FXYD2, HAT1, SPTSSA, WASF1, S100A8, CTSZ, TCEAL9,
CST6, NR2F2, MEIS2, HMGCS1, TSPAN6, DUSP2, ANXA3, KRT19, STK10, LITAF, WLS, MREG, TRIB3, MORF4L1, FGR, SKIC8, S100A7, CD83, KIF20A, HOXA10, LIMCH1, PRKACB, COL4A5, MSMO1, ABHD6,
HBD, SLC25A46, FOXF1, DLD, STEAP1, WASHC4, ARPP19, PRKCB, FASN, SPINK2, MPO, TEAD1, FCER2, CYP1B1, FBXW2, NKX3-1, ACTN1, LGALS3, KIF1A, MMP11, QPCT, S100A9, LRRC17, SNAP25, GUCY1B1,
SLC7A11, DNAJC12, MATN2, PTP4A1, EMP2, LPAR1, TYROBP, USP3, REEP1, COLEC12, CALD1, TMEM267, PSPH, HACD1, NAMPT, PTP4A3, ENDOD1, UBE2E1, KDM5D, DHCR7, DKK1, LRRC1, FCN1, SRGN, LPXN,
TNFAIP6, ESM1, CHMP4A, GULP1, CPE, SLC2A3, PEA15, MAPT, LAMP5, APOBEC3B, CLEC11A, COL1A2, KLHL23, PPM1H, PCLAF, BEX3, FADS1, GAL, RAB38, CD36, TLR4, PAPSS1, JADE3, KAZN, LYN,
NELL1, WWC1, HPCAL1, KCNG1, PLA2G12A, TRAF5, CDKN2A, IDH2, L1CAM, PKIG, AMD1, NR2F1, TMED7, ANXA6, VANGL1, FOLR1, CD69, CDH11, NEK2, MEA1, NPTX1, HOXA11, NPR3, COMMD8, CMTM6,
PCP4, RGCC, RSL24D1, PACSIN3, IDI1, NPTN, TGM2, CRABP2, PDE9A, ZSCAN31, MOAP1, UBE2N, COL3A1, PPP3R1, MAGEB2, HPN, C1orf115, FOXF2, FAF2, ORC4, MAPK1, STAM, SQLE, HOPX, RND1,
DMBT1, PCNA, STX3, BCL11A, GCA, MNDA, ZFP36L1, SC5D, F12, TPM4, EXPH5, GDF15, HILPDA, BIRC2, PDCD10, HIRA, KLK5, FLRT3, CD52, ELN, SPARC, LYPD1, NVL, SPATS2, THAP10,
PENK, TAOK3, TUBA3D, LCP1, LCN2, KLK6, CD9, LAMB1, MBOAT7, GSTM3, FZD2, TRIM16, TEX30, MAD2L1, SERPINH1, MSMB, LOX, SLC14A1, PLSCR4, IGF2BP3, NPM1, UBA3, TFAP2C, KLF10

Link: https://ncbi.nlm.nih.gov/gene/2161
